SDC1 OE human GSE21401 sample 2595
Homo sapiens, Enrichr library Gene Perturbations from GEO

Study: GSE21401
Set type: genes differentially expressed after knockdown, knockout, mutation or overexpression of the named gene
Resource: http://www.ncbi.nlm.nih.gov/geo/

Up-regulated or higher (297):
SNX6, MAP3K5, RPS18, HMGA1, P4HB, GPRC5B, TAP1, CD82, TMEM192, ZBTB38, SIRPA, FTH1P5, ATXN10, MRC2, CANX, EVI2B, ACO1, EPAS1, SDCBP, FPR1, EGFR, HLA-A, DNER, HIF1A, ST13P4,
SEMA5A, CPA4, ALDOA, ALCAM, EEF1A1, B4GALT1, PRDX3, GALNT1, CRIM1, PPIAL4C, HLA-H, DAB2, SRGN, CTSB, SERINC3, SLC16A1, RPL10, ANTXR1, ETS1, SLC2A3, RAB7A, ARPC1B, ITGA3, ADGRG6, G6PD,
PSG4, ACO2, SMAD3, UGP2, RRAGA, ANXA4, SERPINE1, SH3KBP1, CCDC71L, HLA-G, PAPSS2, ALDH9A1, SLC39A8, TALDO1, HLA-B, PSG7, TPP1, CRYBG1, CHI3L1, SSR3, FTH1, TNFAIP2, FAM110C, CEMIP, DRAP1,
NFKBIA, OSMR, USP40, ITGB1, LIMA1, B4GALT5, HK2, USP54, CLMP, DUSP1, FERMT2, SGPP2, CSNK2B, TMEM156, ARPC2, CD9, TSPAN3, MT2A, C1S, KLHL5, OAZ1, NRP2, RNA28S5, HLA-C, PKDCC,
RPS27L, LHFPL2, CD14, ATP1A1, XRCC6, ALDH1A2, SCN1B, ECH1, TMEM165, RPN1, QSOX1, GPR176, ATP5F1B, SQSTM1, VGLL3, HLA-DRB3, MBD2, RPS4X, VAT1, NEU1, EIF5AL1, PRDX5, TM4SF1, NOAZFP, RARRES1,
SNX25, TRMT112, PDIA3P1, LACC1, DSE, PDIA3, MYOF, HLA-DRB1, PFN1, DSTN, BDKRB1, UBC, PSME2, PBX1, ACTR3, ATP2B4, CFB, MYH10, POTEE, GPLD1, A2M, ITPR3, PFN1P2, ENO1, AKR1B1,
RMRP, PLXNB2, PSMB9, WSB1, GNS, POGLUT2, ANKRD37, TAGLN, C3, ALDH1B1, SLC43A3, PI3, LOC100130331, SUMO3, PGD, DRAM1, GLA, HLA-J, TIMP1, TUBA1C, CYB5R3, DAD1, GRAMD1A, HK1, TMEM132A,
M6PR, TEX2, NNMT, SOD2, IL6ST, PRG4, GAREM1, TAPBP, DPP4, PRPS1, ACTB, HLA-F, PTGES, NQO1, SLC43A2, CYSTM1, MSRB2, SSR1, CORO1C, PLEK2, MYLK, ATP2C1, FTL, AFF1, NCEH1,
CD63, HAUS6, MEST, PLXDC2, CLIC4, CDON, TBC1D1, LDLR, EFEMP1, RNASEK, EPG5, TBC1D9, ST13, IFI27, ACTG1, ADAM9, AP2M1, LYN, RAB8B, WDR1, NCOA4, SLC16A4, KDR, NAMPT, WNT4,
LAMA4, RNF217, NCOA3, SCARB2, ZNF395, LRRN4, PTGR1, ACP6, CTSA, SHB, DAZAP2, CUTA, TLN1, MIF, WSB2, CEBPB, IL6, LMAN1, RPS6, TNXB, MYL6, SNORA73A, ALDH6A1, KRT7, STAM,
PRNP, COBLL1, CDH11, MAN1A1, TTLL12, RRM1, GGT5, ICAM1, GUCD1, IDH1, NEDD4, ATP6V0E1, CSTB, HLA-L, PRELID1, ADAMTS3, SVEP1, MBOAT7, SEL1L3, ADRA1B, VCP, NHERF1, PIP4K2A, SLPI, B2M,
ANXA5, YME1L1, RFLNA, HSPA8, MDH1, DSC3, GSR, KIF5B, S100A16, SKP2, HACD1, PDIA6, SQOR, RPS27, HLA-E, PARD6B, ANO6, ERVFRD-1, CHP1, PDLIM5, MYL9, RNA18S5

Down-regulated or lower (303):
FAT1, JUND, SORT1, SFPQ, COL3A1, KRT5, KRT8, GPR161, NBPF14, HNRNPDL, CLDN11, RHOBTB3, OXTR, NOTCH2NLA, SGCB, CALB2, SLC35D2, COL4A1, SPTBN1, WDR5, EZR, CD55, PKP2, MMP24, ITGAV,
GPX4, ANXA2, CPA3, HNRNPA2B1, RYK, NONO, MIR622, SEPTIN11, IVNS1ABP, SUGP2, CD24, DEK, RPL35, GJA1, LAMA5, ZNF460, DAPK1, GUSBP15, MAL2, SNHG29, GLIPR2, CTSC, HNRNPAB, SECISBP2, FN1,
HNRNPK, SLC38A1, LASP1, SLC71A2, ZFAS1, BTBD3, SET, HNRNPA1P10, PRRC2B, SFT2D2, MDK, TENM3, MED15, NBPF15, SLC44A1, SLC22A3, NBPF20, SLAMF7, GLUL, GNAQ, DPYSL2, RN7SL1, EXOC6B, SPIN1, APLP2,
AP2B1, C4BPA, CDK6, ELOVL5, H4C3, PHGDH, COMT, TMPO, GPC6, SPECC1, RAB14, FUBP3, LOC100129434, DTNB, CLDN1, TSTD1, DDX5, RPL24, HNRNPA1L2, SCCPDH, ZBED5, ANKRD10, GSN, ANLN, INHBA,
MAP3K1, MATCAP2, ZNF462, PMEPA1, MEX3B, CEMIP2, NBPF1, RNU1-28P, AGRN, SCNN1A, GALNT2, ENAH, ITGB4, AKT3, CAPRIN1, MYH9, SLC3A2, S100A10, CACNG4, ARF1, LAPTM4B, RPS3, TIMP2, NFIX, AHNAK,
MEX3D, TXNIP, PRKAA2, TMEM245, PSMB7, RN7SK, UBQLN1, SLC7A7, SRGAP2, TARBP1, TRIM24, NBPF19, ITGB5, PTPRF, SKIL, FLNB, NBPF10, FSCN1, SULT1B1, DCBLD1, SLC39A10, OSGIN2, PPP6C, PLD5, LAMB1,
GCNT4, HSD3BP4, TES, GNG10, SPRR2F, EIF4G2, ADAMTS5, CEP170, SIK1, CYTH3, HNRNPA1P6, SLC1A3, CDH2, G3BP2, HACD2, ZFAND5, HSD3B1, GNG12, PTGS2, CFI, PGRMC2, FAXC, TSC22D2, NBPF9, ADCYAP1,
PABPC1, RPS3A, MAP1B, SPTAN1, NUP153, RAD23B, LAPTM4A, USP22, SRP9, F2R, KPNA2, TSPAN15, CADM4, NAA35, NEK7, RGS5, TGFBR1, C1orf198, FUS, IARS1, TUSC3, IQGAP1, RPS15A, U2AF1, CRIP2,
RHOA, POLR2D, MMP14, SULT1E1, LRP2, RABGAP1, EDIL3, CCDC80, GUSBP1, LOXL1, RPL7A, KLF6, RNPEP, PARM1, HSPA5, HNRNPU, TPM1, ZSWIM6, SPARC, TMSB4XP6, KRT80, ANKRD13B, COL5A1, NMU, SSBP3,
COL4A2, NBPF12, HOXB3, NOTCH2, KDM5B, GUSBP9, DPYSL3, RANBP1, FLNA, SULF1, SLC38A2, MARCKSL1, NPC2, HNRNPD, LTBP2, DLC1, ANXA1, HSPB1, TNFRSF19, BMPR2, LTBP3, DBN1, HNRNPA1P33, GLIS2, RPL12,
TUBA1A, PATJ, BRD3, STIM2, GAS6, LDHB, PALS2, BSG, SUB1, CTNND1, CDH3, ADAM23, LOC388022, LAMC1, FOXP1, ARL6IP1, PRP4K, JUP, TMSB4X, CDK14, STK38, RHOB, COL1A1, PLOD2, NPNT,
YWHAQ, CCN2, KRAS, LRATD2, HS6ST1, HNRNPH1, PACS1, C6orf62, SLC7A5, CBX5, LRRC7, MARCKS, HEG1, TGFB2, ITM2C, CRKL, NISCH, ASPM, H3P6, TMSB4XP2, NUCKS1, CCNT2, GPRC5A, NPR3, PTGFRN,
GOLPH3, SMA4, AASS
